Organism: Homo sapiens
Source: Harmonizome dataset Carcinogenome Chemical Perturbation Carcinogenicity Signatures
Set type: small molecule perturbation
Association: gene-small molecule perturbation associations by differential expression of gene following small molecule perturbation
Measurement: gene expression by L1000 assay

Increased expression (41):
LCN2 TBXA2R CCL2 AMDHD2 ALDOC MAMLD1 STIMATE PLS1 NR3C1 INPP4B CSK E2F2 RPP38 P4HTM SQOR PPARG C2CD2 CLPX MOK CIAO3 ADAM10 MTERF3 NOTCH1 EPHB2 CCNA1
NSDHL BPHL RRS1 CDC45 CRADD SOAT2 IKZF1 HOXA10 MAD2L1BP GALE NSUN3 HMGCR NMI DIPK1A ABCG4 TCTN1

Decreased expression (21):
CCNB1, IARS2, YTHDF1, OXA1L, MRPS2, ARID5B, KDM3A, ZDHHC6, HSD17B11, STMN1, ITGB1BP1, UBE3C, VAT1, CTSD, CNDP2, ZMIZ1, TCERG1, PCNA, EIF5, MAPK13, FKBP4

Set: CRCGN012_HEPG2_24H:F20
c.i. acid red 114 20.1 um perturbation at 24 h in HEPG2 (Carcinogenome)
